MYLK2 knockdown 96h HEPG2
Homo sapiens, Enrichr library L1000 Kinase and GPCR Perturbations

Set type: genes differentially expressed after knockdown, knockout, mutation or overexpression of the named gene
Resource: https://clue.io/

Up-regulated or higher (300):
ZBTB5, ATF7IP, SUMO2, IDE, CNNM1, SLC12A4, PRSS22, GDPD5, HADHB, ADAM19, NAV3, KCND2, BIRC5, UQCR10, COBL, EEF1A1, RPS18, POLR3B, CDH22, BMPR1A, CCDC181, PLK4, RECQL5, UQCRH, FAT2,
HOXB5, SPAST, SRI, KCNK12, PHGDH, MYT1, EFCAB6, RHO, CORT, MATN1, TNP1, ASTN2, RPL23A, CBLN1, NDST4, CPEB3, ID2B, NEURL1, WDR74, WDR25, SARDH, IRS4, MRPS11, FUT5, ZFHX2,
TMEM97, TPSG1, GMPPA, RPL27A, SCIN, RBP1, PLCE1, PEX11A, HLTF, ARID4B, GOLPH3, GEMIN7, MGAT3, ZC2HC1C, ALPK1, MUC8, EEF1G, RALGPS1, FANCI, RBM26, IFNA6, GNPAT, CDK5R2, FAM120C, RPL39,
NR5A2, MYBPC3, IBA57, CACNA1B, ARAP3, TMEM53, FOXB1, INPP5F, ATF6B, RBM4B, HOMER1, PMS2P2, PSMB2, RDH16, VCX2, FDXR, GAS2, POM121, PIN1P1, CYP4F2, CD101, DOC2A, ADAMTS5, CDK13, ZNF280B,
CHRNB2, ART4, WSB1, FGFR2, ZNF7, LBX1, PHAF1, ING1, ALOX15B, C22orf46P, FMR1, MICOS10P1, SDHD, PDGFA, ZFAND5, DCP2, CD44, ATXN2, ADAM20, HTR5A, ROS1, RPL41, TUBA3C, CIDEA, RNF121,
CES1, TPGS2, HOXC8, ZKSCAN5, SULT1B1, SMIM14, WSCD2, ARID3A, ITGA9, IRF3, SCTR, EMC9, TPT1, PLA2G4C, TTLL5, USP34, ARF6, GHR, UGGT1, SEMA3D, KCNJ14, PPM1A, TMEM151B, CASP5, NTF3,
ACTA1, ANP32E, PPP1R12B, TRIM31, HNF4A, LOC100508797, RBFA, CYP20A1, NEU2, RNASEH1, NONO, F2, KIF25, SIGLEC1, AJAP1, TACC2, EIF1B, THUMPD1, BAZ1B, FLT3, LOC647070, ABCC2, LOC100134713, GALR1, CADPS2,
RCAN3, ASB13, DOCK3, FAM131A, TIMM23, CALB2, NRG2, DAPP1, PCNX2, CBR3, KATNIP, C4BPB, REV3L, CSF2, MYH15, SPATA6, CXCL2, PIKFYVE, SCNN1G, RPL37A, FER, SS18L2, DBP, HTR7, AMELY,
CEBPA, BRF1, SPTBN2, AVPR2, TMEM94, RPGR, PRKACG, ZIC4, ILKAP, PADI4, ZNF408, RPL30, HYAL3, RPL27, FBXL18, KCNAB2, ID3, PIPOX, ELP6, CTIF, DAAM1, AHSG, CNN3, PLCB2, PURA,
ITSN1, DOCK2, STIL, HCN2, H2AC17, VPS13D, ALMS1, UBQLN4, SPI1, EOLA2, MBNL2, CHD7, P2RX3, CNGB3, NFE2L2, GRAMD1B, STXBP6, HAP1, RPS19, RPS23, FUT3, RASGRP2, CR1, COPG1, TRIM9,
TUBA8, HLA-DRB6, MADD, C8A, CFAP410, LOC79999, GSTA4, SLC39A9, FZR1, SLC25A14, BMP4, C11orf16, SMAD6, NUP155, GPRIN2, H2BC3, FGF17, ABHD18, E2F1, PSMD11, C8B, HNRNPA1, EPB41L4A-DT, BFSP1, OPN3,
ZNF334, CDC25C, ATP6V1G2, ZNF384, RPL7A, CLEC3B, ZBTB7A, TRAF3IP3, GPR27, KIAA0319L, LUZP2, PLCH1, ASIC3, PHC3, L2HGDH, MAFK, PKD1, GRM4, RPL21, CFAP70, PLPP1, ZNF292, ZNHIT3, MYH8, EVI5

Down-regulated or lower (300):
AAGAB, AAK1, AASS, ABHD8, ABL2, ACO2, ADPGK, AKAP5, AKR7A3, ANG, ANKRD7, ANXA11, AP2A2, APTX, AQP8, ARHGEF11, ARIH2, ARSB, ATP2B4, ATP6V0A2, ATP9B, B3GALT1, BAIAP2L2, BAZ2B, BCKDK,
BCL2L13, BLVRA, BLZF1, BMP6, BTK, CALHM2, CAMK2N1, CASKIN2, CBX1, CBX5, CCDC134, CD63, CDADC1, CDK11A, CDKN2AIP, CELA2A, CENPB, CHCHD3, CHRNB4, CLDN16, CLEC4E, CLTB, CLTC, CNGA3, CPA4,
CRLF2, CTDSP1, CTSK, CYB5R1, CYB5R3, CYLC1, CYP7B1, DCLK1, DDX19A, DENND5A, DGCR11, DIS3, DKK2, DNAJC6, DOCK5, DUS4L, DUSP3, EDDM3A, EDDM3B, EHMT1, ELL2, EPB41L4A, EPHA5, EPYC, ERAP1,
FAABTP, FAF2, FAM66D, FAM89B, FAS, FASTKD2, FCRL2, FGF7, FLJ20712, FN1, FOXRED2, GAB1, GAL3ST4, GDPD2, GLB1L, GLP2R, GLRX, GLRX2, GLYAT, GMEB2, GMNN, GOT2, GPR107, GTPBP2, GUCA2A,
HERC3, HESX1, HIRIP3, HIVEP3, HNF4G, HOXD3, HRH1, HSPBAP1, IL3, IP6K1, IPO4, ITGA1, ITGA2B, ITGB1, ITGB4, JADE2, JAK2, KCNMB2, KCNMB3, KLHL4, KRT36, KRT8P12, LGALS1, LHCGR, LINC00652,
LOC51145, LPAL2, LPAR3, LRRC19, LRRC37BP1, MAGEB1, MCPH1, MED15, MGAT4C, MIEF1, MIPEP, MITF, MLLT3, MMP13, MMP19, MPL, MRAS, MTMR11, MYO1D, NAA11, NAALADL1, NABP1, NACA2, NBL1, NCKIPSD,
NCSTN, NDST3, NDUFAF7, NECAP2, NEK1, NEUROD4, NFS1, NHLH1, NOL9, NOP16, NTRK3, NUDT6, NVL, OR1A1, OR1G1, OR5I1, ORC5, OTUD4, P2RX4, P2RX5, PARVA, PCDHGB5, PDC, PDE3A, PDE4D,
PDPR, PES1, PEX26, PF4V1, PHLDA1, PHLDA2, PI4KB, PIGL, PIGO, PKP3, PLCD1, PNOC, PNPLA6, POLDIP3, POLR3F, POLRMT, POM121L9P, POPDC2, PPBPP2, PRAMEF11, PRELID3B, PRR5L, PRRG2, PSMD2, PSORS1C1,
PTCD1, PTGES2, PUM3, PXN, RAB27B, RABL3, RASA1, RASSF8, RBM19, RENBP, RFPL2, RFPL3, RGCC, RHBDL1, RNASE1, RORB, RPE, RPLP1, RPS24, RPS6KB2, RPS7, RRP7A, S1PR1, SCARB2, SCN10A,
SCN11A, SCN7A, SEL1L, SEMA4F, SEMA7A, SERPINF1, SH3PXD2A, SH3TC2, SHCBP1L, SIRPG, SLC13A4, SLC14A2, SLC18A2, SLC1A5, SLC35F6, SLC44A4, SLC6A5, SLC7A2, SLC7A8, SMARCD1, SMG7, SMG8, SMIM2, SMPD1, SNAP23,
SNUPN, SP4, SRM, SRPX2, ST3GAL2, STOM, TAF6, TARBP2, TARS2, TBC1D22B, TCF12, TCP11, TDRD1, TECTA, TEDAR, TLL1, TMEM222, TPST1, TPST2, TPTE, TRD, TRIM10, TRIM23, TRIM48, TRMT1,
TRPV2, TSPAN15, TSR1, TTI2, TUBB3, UBQLN3, UBR5, UBXN4, USP29, UTP18, VEGFA, VEGFC, VPS4A, VPS52, VRK2, WARS2, WIZ, WWTR1, YY2, ZFP2, ZFP69B, ZKSCAN3, ZNF223, ZNF276, ZNF492
